Organism: Homo sapiens
Source: Harmonizome dataset LINCS L1000 CMAP Chemical Perturbation Consensus Signatures
Set type: small molecule perturbation
Association: gene-small molecule associations by differential expression of gene following small molecule perturbation
Measurement: gene expression by L1000 assay

Increased expression (281):
CFL1 ZNF835 ENOSF1 DRD5 IFNB1 SQOR ADGRA3 CXCR2 INSL5 NOTCH4 OLIG2 KRT10 UBE2E3 RALB INPP1 FCAR MXD1 ZER1 AQP2 MSRA CLCA4 KCNJ6 LRRN2 VPS35 PCDHGA9
RPS23 TREML2 PSMA7 VENTX RANBP3 TMPRSS11E SLC17A6 SIRT6 RFPL3 IMPDH1 C6orf47 PHKB ASIC4 SECTM1 PKLR PKP3 RASL10A FRK AMFR KIFC3 PPP1R17 SLC8A2 OR1F2P SEMA4G TADA2A
CFAP70 GNB5 LMTK1 DHDDS ZNF814 ELOVL1 SLC5A2 CTRC MSL1 TMEM134 NHERF4 STEAP1B ZNF816 KCNE2 PPP1R1A MYDGF PID1 KIR2DL1 GPR132 GFRA4 MAD2L1BP CADM3-AS1 PNPLA2 EPCAM TTYH1
KLF2 PTPN18 FAM174C CEBPE LILRB2 RHO LOXL3 ATXN7L3B NPY1R NUDT11 DENND2D NLRX1 UMPS DSCAM ZNF280A DHRS9 SERPINB2 NELFCD RNF126 DIDO1 ELAVL2 KHDRBS2 RNF138 CHRNA2 PRRG4
GMEB1 FAM153A STAT3 ASRGL1 KDM4B DPAGT1 TCTN2 CSNK1E MEFV FRAS1 CPN1 TRIT1 PSME3IP1 SATB2 TNFRSF1A IL1B ZNF629 DNAAF8 TRAPPC9 B4GALNT1 HOXD9 KRTAP5-8 DCAF7 CCDC33 DPP6
CHAF1B LSR BAHD1 FLRT1 ACVR2B-AS1 LHX3 SCAMP5 PTPRN2 SNU13 LRRC8D MEPE TDP2 MAGEH1 COPS6 VAPB SIGLEC5 CTRB2 SYNDIG1 SFRP1 GRM2 ROPN1B RASAL1 FANCE SMARCE1 ELOB
NETO2 MORN1 KIR3DL1 DNAJA4 AQP3 CADPS2 GYG2 TMEM63A GNAZ UBN1 KRT83 ATP1B1 TJAP1 CLDN15 FKBP2 DCTD PSKH1 MME RTL8C EREG B9D2 CDC42EP2 ZNF804A GJC2 ZNF446
RAPGEF3 ATAT1 POLD2 CST3 SLC13A3 RASGRP2 NKX2-2 HCK FAM149A CDK4 B3GAT1 PIP4K2C ASPH BARX1 CTDSP2 BRME1 ARHGDIG SLC5A7 UBE2J1 GPRC5D KCNK5 BSPRY MUC2 VPS9D1 GDPD2
FKBP6 ITM2C GJB5 NFE2 PEX10 DCLK2 RECQL5 CCR6 PARP16 PRY GPD1 BAZ1B CHRNB2 GGTLC2 SPRR3 B4GALT2 EIF3J ASH2L NMB FOXJ2 PLA2G2D TRAF3IP2 AP3S2 LUC7L GCG
PDE9A PTPRO CA4 RAB25 ERGIC3 GIPC1 ACOT11 GFM1 CYP4F3 MED8 TMEM151B FOXG1 DYNLRB1 PDGFC ACSM5 FARP1 SMC4 LILRA3 CDC6 GIPR SIRAL2 FXYD6 NDUFB2-AS1 U2AF1 PRKAR2A
KCNF1 CRNN TPSG1 TALDO1 PTCD1 TOE1 LSM2 ARL2BP YES1 GNG5 CYRIA MAGEF1 AGK SLC25A24 ZNF667 IFNA7 MBD3 ADM2 BBOX1 AMD1 ADAMTS13 IL6R GJB1 PLCD1 GMEB2
TPMT TGFBR3 PTGER3 CA14 EIPR1 IFT57

Decreased expression (247):
SERTAD3, SCCPDH, MN1, TRAF1, ITGAV, LRCH1, FOXN3, FYCO1, CYP3A4, CDR1, ASXL1, TNFRSF9, TSC1, ATP6V0A4, MINDY2, H2BC14, MREG, DNAJC28, AGMAT, H2BC15, ETFA, GID4, MED4, MARCHF6, SACS,
COL21A1, SULF1, DDX1, TNFAIP3, IZUMO4, FOXI1, CTPS2, VIPAS39, IQSEC1, ARID4B, PAIP1, RFTN1, MAB21L1, SORL1, NPVF, IFI44, NR2C1, EBI3, PLA2G4C, ITSN2, ANGEL2, SCAPER, RANBP2, MTUS1, MAF,
KLHL3, PTEN, NEK9, ADARB1, CISH, STX17, CEP112, GLT8D1, LUC7L3, SLC25A16, GPC4, IL32, POLR1D, HMGN5, ACADL, PAM, SULT2A1, BMP6, ANO10, HMBOX1, ZKSCAN8, STK25, CUL3, LINC00588, POU3F1,
HSD3B1, ENDOD1, ADAM12, GPATCH2L, RBCK1, PAGE1, IL3, IFI44L, NONO, ZDHHC3, SAP30L, FSTL3, CADM4, DENND4A, KDM4D, PLCB4, EN2, GTF2F2, NEDD9, ITPR2, CHD1, OGT, IL21R, ECH1, GNRH1,
SLC25A4, DUSP10, NCAPG, SCN1B, SLAMF1, EEF1A2, CCNJ, IGBP1, TPCN1, PPP6C, FAM193B, SERPINB9, PANX1, FKTN, CEP55, FGF12, MRE11, SIX3, SLC4A7, CXCR4, CLK4, NR2C2, GABRA6, PIGA, APAF1,
CACNA2D2, HMMR, PPFIBP1, RGS16, IL15, PIEZO2, RCBTB1, RALA, ICAM1, ZMYM5, LTBP2, ZMYM2, H2BC3, DGKD, TLE3, OXCT1, RUNX2, SIRT1, TNFSF15, RPIA, INVS, TTK, CEP295, ATP2C2, UBE3B,
DNAJC12, KLHL20, RGS9, NYNRIN, BNIP3L, RRAGB, PIK3R1, SAMD4A, CLEC1A, PAQR3, RPL12, ATP2A2, HLA-F-AS1, CALHM2, KLHL24, OR3A2, SUSD5, DOCK9, KIF11, ALDH3B2, SLC12A2, SF3B1, BDH1, PDS5A, VPS13A,
RRAS, DEPP1, SEC31B, PPFIBP2, MICU2, ATAD5, USP9X, CBLB, SOCS1, AGO3, MYCT1, DSE, RSAD1, MMRN1, SULT1C2, ABCB7, PRKAA1, ATXN1, IL33R, GRK5, PMCH, SETMAR, GAPVD1, AICDA, DRAM1,
ZNF550, HACD3, BTG4, GNG13, CXCL10, SQSTM1, BIRC3, PDK3, TRIP11, ALDH2, DDX5, ARPP21, PFKM, ARL15, GNA14, ARSJ, APOE, ITGB2, SMAD7, RAP2C, EIF4G2, ACP6, NDUFAF5, LATS1, KIF20A,
CALCOCO1, NFKBIA, NRIP1, FNDC3A, DCHS1, LTA, CD3G, PKIA, GEMIN8, CRNKL1, STX6, LGALS3, GRAMD2B, LINC01278, H2AJ, ATP8A1, ABCG1, HOXC10, UBAC1, MRPS15, ZNF410, SEC14L4

Gene set: BRD-K79604175
